GSE227891 5 V 3 ETHANOL MOUSE
Mus musculus, Enrichr library RummaGEO DrugPerturbations 2025

Study: GSE227891
Set type: genes differentially expressed after treatment with a drug or compound
Resource: https://rummageo.com/

Up-regulated or higher (1269):
4833439L19Rik, Abca7, Abcc3, Abcc5, Abhd14b, Abhd17c, Abracl, Acer3, Acod1, Acsl1, Acvrl1, Adam15, Adam8, Adamtsl5, Adgra2, Adgre1, Adi1, Adss1, Agpat1, Agpat2, Agpat4, Ahnak, Aida, Akap10, Alcam,
Aldh1a3, Aldh3a1, Alg10, Alox5ap, Ammecr1, Amz2, Anapc5, Ang, Ank, Ankrd13b, Ankrd40, Ano6, Anpep, Antxr2, Anxa1, Aoah, Aopep, Ap1ar, Ap3s1, Apbb1ip, Apcdd1, Aph1a, Appl2, Arap2, Areg,
Arf4, Arfgef1, Arhgap10, Arhgap24, Arhgap30, Arhgap45, Arhgap9, Arhgdib, Arl1, Arl13b, Arl2bp, Arl4a, Arl5a, Arl5b, Arl5c, Arln, Armc10, Arpc1a, Arpc1b, Arpc5, Arrdc3, Arsj, Asah1, Asdurf, Atf1,
Atf5, Atmin, Atp1a3, Atp1b3, Atp2b1, Atp2c1, Atp5mg, Atp5mj, Atp8a1, Atp8b2, Atp8b4, Atxn3, Axl, Azin2, B3gat3, B4galnt1, B4galt1, B4galt2, Baiap2l2, Bcap29, Bcat2, Bcl2l11, Bcl3, Bend6, Bgn,
Bin2, Blnk, Bloc1s2, Blvrb, Bmal2, Bmi1, Bmp3, Bmp4, Bok, Bpnt2, Brd10, Btbd6, Btf3, Btg1, Btg2, Btg3, Btk, C1d, C1galt1, C1qa, C1qb, C1qc, C1qtnf12, C3ar1, C5ar1,
Ca13, Cacfd1, Cacna1h, Camk2n1, Camk2n2, Capn1, Card10, Card19, Carmil3, Casp6, Cav2, Cavin2, Cbfa2t3, Cbfb, Ccdc163, Ccl22, Ccm2, Ccn3, Ccng1, Ccng2, Ccni, Ccny, Ccnyl1, Cct4, Cd109,
Cd14, Cd164, Cd180, Cd1d1, Cd24a, Cd2ap, Cd300a, Cd33, Cd37, Cd48, Cd52, Cd53, Cd55, Cd68, Cd72, Cd80, Cd82, Cd83, Cd84, Cd9, Cdc25b, Cdh13, Cdk19, Cdkl2, Cdo1,
Cebpa, Cenpb, Cep83, Cers5, Cert1, Cfp, Chchd5, Chic2, Chp1, Chpt1, Chrm1, Chst1, Chst12, Cisd2, Cldn1, Clec12a, Clec4d, Clec4e, Clec5a, Clic5, Clic6, Clk2, Cln5, Clptm1l, Cmc1,
Cmklr1, Cmpk1, Cmtm7, Cmtm8, Cnep1r1, Cnih1, Cnot6, Cnot7, Cnpy1, Coa5, Col15a1, Col1a1, Col2a1, Col3a1, Col6a1, Col8a2, Colec12, Commd8, Cops2, Coro1a, Cox20, Cox7a2l, Cped1, Crebl2, Creg1,
Crlf1, Crlf3, Csf1r, Csf2rb, Csgalnact1, Csgalnact2, Csnk1g2, Csrp2, Ctdnep1, Ctdp1, Ctdsp1, Cthrc1, Ctsc, Ctss, Ctxn1, Cxcr4, Cybb, Cyp1b1, Cyp2s1, Cyp39a1, Cyth3, Cyth4, Dand5, Dchs1, Dcn,
Dcp1b, Dcun1d3, Ddit3, Ddx50, Dedd, Dennd6a, Desi2, Dgka, Dipk1a, Disp1, Dkk2, Dkk3, Dnajb13, Dnajc10, Dnajc14, Dnajc25, Dnm1, Dock8, Dok3, Dpm2, Dpy19l1, Dpy30, Dram1, Dusp10, Dynll1,
Dyrk2, Dzip1, E2f4, Ebag9, Ebp, Ece1, Ecm2, Ecpas, Edem2, Edil3, Eea1, Eef1a1, Eef1b2, Eef1g, Eef2, Eeig2, Efna3, Ehbp1l1, Ei24, Eid1, Eif2a, Eif3e, Eif3f, Eif3h, Eif3k,
Eif3l, Eif3m, Eif4b, Elf1, Elf4, Ell2, Elmod2, Emp1, Emp3, En1, En2, Eng, Enpp2, Entpd5, Eogt, Nbl1, Epc2, Epg5, Epha3, Epha7, Ereg, Ero1b, Espn, Esyt1, Esyt2,
Ets2, Eva1c, Evi2a, Evl, Exoc5, Eya2, Eya4, Faah, Fabp3, Fabp5, Fam114a1, Fam117a, Fam149a, Fam174a, Fam180a, Fam76a, Fam76b, Fau, Fbn1, Fbn2, Fbxl14, Fbxl16, Fbxl3, Fbxl4, Fbxo45,
Fbxw2, Fcer1g, Fcgrt, Fcrl2, Fermt3, Ffar4, Fgf7, Fgfr1op2, Fgfr2, Flrt2, Flvcr2, Fmnl3, Foxa1, Foxa2, Foxd2, Foxp1, Foxp2, Fpr1, Fpr2, Frrs1, Frs3, Fst, Fstl3, Fth1, FTL,
Fundc2, Fxyd5, Fyb1, Fzd6, Fzr1, Gabarap, Gadd45a, Galnt1, Gap43, Gas2l1, Gata6, Gatad1, Gclc, Gcnt1, Gdpd2, Gemin7, Gfra2, Gfra4, Ggh, Ggps1, Ghrl, Gjb3, Gjd3, Glb1, Glipr1,
Glrb, Glt8d1, Glt8d2, Gmip, Gmnn, Gna12, Gnai3, Gnas, Gng10, Gng11, Gng5, Gnpnat1, Gnptab, Golgb1, Golm1, Golph3, Gpc1, Gpnmb, Gpr153, Gpr176, Gpr31, Gpr65, Gpr84, Gpsm2, Gpsm3,
Grb10, Grk5, Gsn, Gsto1, Gtf2a2, Gtf3a, Gusb, Gsr, Gypc, H1f0, Hbp1, Hck, Hcls1, Hdac11, Hebp2, Heca, Herpud1, Hexb, Hgsnat, Hhat, Hhex, Hid1, Hint3, Hmg20a, Hmga2,
Hmgcs2, Hmgn1, Hmgn2, Hopx, Hpgds, Hpse, Hrct1, Hs6st2, Hscb, Hsd17b11, Htr1b, Hvcn1, Dap, Idnk, Ids, Ifnar1, Ifngr2, Ift25, Ift46, Igbp1, Igf1, Igf2bp2, Igf2bp3, Igsf6, Ikzf1,
Il10ra, Il10rb, Il1a, Il1b, Il2rg, Il33, Ing1, Ing2, Inpp5d, Insig1, Ints6l, Irak1bp1, Irak3, Irf2bp2, Irf5, Irf8, Irx1, Irx2, Irx3, Isyna1, Itgal, Itgam, Itgb2, Itgb3, Itgb4,
Itgbl1, Itih2, Bri3, Itpr3, Jdp2, Josd1, Jup, Kazald1, Kcnab1, Kcne3, Kcns3, Kctd12, Kctd2, Kdelr1, Kdelr3, Kdsr, Kitl, Kiz, Klf11, Klf13, Klf3, Klf4, Klf5, Klf6, Klf7,
Kmt5a, Kremen1, Kxd1, Lad1, Lama4, Lamb1, Lamp2, Lamtor1, Laptm5, Lcor, Lcorl, Lcp2, Ldlrap1, Leprot, Leprotl1, Lgmn, Lhfpl1, Lhx8, Limd2, Lingo1, Lipa, Litaf, Lmo7, Lmx1b, Lox,
Lpin1, Lpl, Lratd2, Lrba, Lrch4, Lrig3, Lrrc25, Lrrc28, Lst1, Ltbp4, Lurap1l, Ly86, Ly9, Lypla1, Lyset, Lysmd3, Magt1, Maml3, Mamld1, Man1c1, Maoa, Map1lc3b, Map3k10, Map3k3, Mapk3,
Marchf2, Marcksl1, Marco, Marf1, Marveld1, Masp1, Matk, Matn2, Maz, Mbd2, Mboat1, Mbtd1, Mbtps1, Mcfd2, Mcoln2, Mdm4, Mecom, Medag, Megf9, Meis3, Metap1d, Mettl9, Mex3d, Mfsd1, Mfsd11,
Mgarp, Mgat4b, Mgp, Mgst3, Mical2, Mier1, Milr1, Mindy1, Minpp1, Mknk2, Mllt3, Mmp12, Mmp13, Mmp2, Mosmo, Mppe1, Mpst, Mpzl1, Mrc2, Mrpl30, Ms4a7, Msantd2, Msl2, Msr1, Msx1,
Mta1, Mtor, Mtus1, Mxi1, Mylip, Mymx, Myo1f, Myo5a, Myo5c, Myo7a, Mzt1, N4bp2l1, Nab1, Naca, Nampt, Natd1, Nbeal1, Ncf1, Ncf2, Ncf4, Nck2, Nckap1, Nckap1l, Ncoa3, Ndufa6,
Net1, Nfatc3, Nfatc4, Ngef, Nicn1, Ninj1, Nipal1, Nkain1, Nkiras2, Nktr, Nme4, Nnmt, Nop53, Nostrin, Nova1, Nox4, Npb, Npc2, Nptn, Npy1r, Nras, Nrp1, Nrp2, Nsa2, Nudt14,
Nupr1, Oga, Ogfod3, Olfml2a, Olfml2b, Olfml3, Osbpl8, Osgin2, Oxa1l, Oxsr1, P2rx4, P2ry14, P3h4, P4ha3, Pabir1, Pabpc1, Pald1, Palmd, Pamr1, Pan3, Parp6, Parvg, Pax9, Pbx2, Pcbp2,
Pcdh18, Pcdh19, Pced1b, Pcgf2, Pcgf3, Pcmtd1, Pcmtd2, Pcolce, Pde8a, Pdgfrb, Pds5a, Pds5b, Peg10, Penk, Per3, Pf4, Pfdn5, Pgap2, Pgap6, Pgm2l1, Pgrmc1, Phlda1, Pi4k2b, Pigm, Pigp,
Pigs, Pigv, Pik3ap1, Pik3cg, Pilra, Pkia, Pkig, Plac9, Plcb1, Pld4, Plek, Plekha1, Plekha3, Plekha5, Plekha8, Plekhf2, Plp2, Plpp5, Plpp6, Pmepa1, Podxl2, Pofut2, Poglut3, Pold4, Polr1c,
Polr1d, Rbp4, Polr2m, Polr3gl, Pou3f4, Ppfibp2, Ppl, Ppm1m, Ppp1r14c, Ppp1r2, Ppp1r9b, Ppp2r5c, Prcp, Prdx1, Prelid1, Prelid3b, Mbp, Prkar2b, Prkg1, Prkg2, Procr, Pros1, Prpf39, Prrx1, Prrx2,
Prss12, Prss35, Prxl2c, Psen1, Psma1, Psme4, Pstpip2, Ptger4, Ptges, Ptgr3, Ptgs2, Ptp4a3, Ptpn3, Ptpn6, Ptpn7, Ptprc, Ptpru, Pus10, Pwwp2a, Pwwp2b, Pxdn, Pmp22, Pygl, Qser1, Qtman,
R3hdm2, R3hdm4, Rab3b, Rab6a, Rac2, Rack1, Rad52, Rai2, Ralgds, Rap1b, Rap2c, Rarres1, Rasa4, Rasgef1b, Rassf9, Rbm7, Rbms2, Rcor1, Reep1, Reep3, Rell1, Rerg, Retreg2, Rev1, Rflna,
Rflnb, Rfng, Rfx7, Rgmb, Rgs1, Rgs10, Rgs17, Rgs2, Rhob, Rhog, Rhoq, Ric8b, Rin2, Ripk4, Rmi1, Rmnd5a, Rnase4, Rnf10, Rnf11, Rnf115, Rnf128, Rnf13, Rnf138, Rnf149, Rnf166,
Rnf217, Rnf24, Rnf26, Rnf38, Rnft1, Ror2, Rp9, Rpl11, Rpl12, Rpl13, Rpl13a, Rpl14, Rpl15, Rpl17, Rpl18, Rpl18a, Rpl19, Rpl21, Rpl22, Rpl22l1, Rpl23, Rpl23a, Rpl24, Rpl26, Rpl27,
Rpl27a, Rpl28, Rpl29, Rpl3, Rpl30, Rpl31, Rpl32, Rpl34, Rpl35, Rpl35a, Rpl36, Rpl36a, Rpl36al, Rpl37a, Rpl38, Rpl39, Rpl4, Rpl41, Rpl6, Rpl7, Rpl7a, Rpl8, Rpl9, Rplp0, Rplp1, Rplp2,
Rps10, Rps11, Rps13, Rps14, Rps15, Rps15a, Rps16, Rps17, Rps18, Rps19, Rps2, Rps20, Rps21, Rps23, Rps24, Rps25, Rps26, Rps27a, Rps27l, Rps28, Rps29, Rps3, Rps3a1, Rps4x, Rps5,
Rps6, Rps6ka3, Rps7, Rps8, Rps9, Rpsa, Rsf1, Rtl3, Rtraf, Runx1, Ryk, S100a4, S100a6, Samd10, Sar1a, Sash3, Sav1, Scara3, Scara5, Scarb1, Cd36, Scarb2, Scn7a, Scpep1, Sdc1, Sdf2l1,
Sdhaf3, Selenok, Selenop, Selenot, Selplg, Sema3a, Sema3d, Sema4c, Sephs2, Sla, Septin5, SERF1B, Serinc5, Serp1, Serpini1, Sertad4, Sesn1, Aig1, Sfxn1, Spp1, Sgpp1, Sh2d4a, Sh3bgrl3, Sh3rf1, Shc1, Sigmar1,
Siva1, Six5, Skap2, Slamf7, Slamf9, Slc10a7, Slc11a1, Slc15a3, Slc15a4, Slc16a10, Slc16a3, Slc16a6, Slc25a23, Slc25a36, Slc25a37, Slc25a51, Slc26a1, Slc26a11, Slc26a2, Slc29a1, Slc30a4, Slc35e3, Slc35h1, Slc37a3, Slc38a10,
Slc40a1, Slc48a1, Slc66a3, Slc72a1, Slc7a11, Slc7a2, Slc7a7, Slc8a2, Slc8b1, Slco4a1, Slit2, Slpi, SLX1A, Smad4, Smim10l1, Smim13, Smim15, Smo, Snn, Snrnp25, Snrpf, Snx20, Snx24, Socs5, Socs6,
Sox13, Spaca6, Spart, Spast, Spi1, Spint2, Spon2, Spred1, Srek1ip1, Srgn, Srp19, Srp9, Srpra, Srr, Srxn1, Ssr3, Ssr4, St3gal4, St6galnac6, Stab1, Stard10, Stard3, Stard3nl, Stard9, Stbd1,
Stc1, Stmp1, Stom, Stradb, Stx16, Styx, Sulf1, Supt4a, Surf4, Suz12, Svbp, Syk, Sypl1, Tab2, Taf1d, Taf5l, Tafa2, Tagap, Tarm1, Tbc1d20, Tbca, Tbx18, Tbxas1, Tcea3, Me1,
Tead2, Tenm3, Tent2, Tent4b, Tet2, Tfpi2, Tgfa, Tgfb1, Tgfbi, Tgfbr1, Tgfbr2, Tgfbr3, Thap12, Thbd, Thbs2, Themis2, Thsd7a, Tifab, Timm8b, Tinagl1, Tiparp, Tlcd1, Tle2, Tle5, Tle6,
Tlk1, Tlr1, Tlr4, Tlr8, Tm2d1, Tm4sf1, Tm7sf3, Tma7, Tmcc2, Tmed2, Tmed7, Tmeff1, Tmem100, Tmem106b, Tmem106c, Tmem109, Tmem117, Tmem119, Tmem123, Tmem134, Tmem158, Tmem167, Tmem170b, Tmem18, Tmem19,
Tmem192, Tmem218, Tmem234, Tmem263, Tmem266, Tmem38b, Tmem50a, Tmem50b, Tmem64, Tmem86a, Tmf1, Tmsb10, Tmtc3, Tmtc4, Tmx1, Tnf, Tnfaip3, Tnfaip8l2, Tnfrsf1b, Tnfsf12, Tnfsf9, Tns2, Tomm20, Lcp1, Tpbg,
Tpcn1, Tpd52, Tppp3, Traf4, Traf6, Tram1, Trappc10, Trappc6b, Trem2, Trh, Trib2, Trnp1, Trp53i11, Trp53inp1, Trpm4, Trpt1, Trpv2, Trpv4, Tsc22d1, Tsc22d2, Tshz1, Tshz3, Tspan14, Tspan17, Tspan5,
Ttc7, Ttc7b, Ttll3, Ttr, Tuft1, Tusc2, Twsg1, Txndc11, Txndc16, Txndc17, Tyro3, Tyrobp, Uap1, Ubald2, Ube2b, Ube2d1, Ube2d3, Ube2e3, Ube2g1, Ube2q2, Ube2r2, Ubl3, Ubtd2, Ubxn2a, Ucp2,
Ugcg, Uhrf2, Ulk2, Unc13c, Upk1b, Upp2, Uqcc2, Uqcrh, Use1, Usf2, Usf3, Usp1, Usp3, Usp34, Ust, Vamp5, Vav1, Vcan, Vegfb, Vill, Vldlr, Was, Wasf1, Wbp1, Wbp1l,
Wdr55, Wdsub1, Wfdc1, Wif1, Wnt10a, Wnt5a, Wnt6, Wtip, Xbp1, Xpa, Yaf2, Ybx1, Ybx3, Yeats4, Yod1, Ypel1, Ypel2, Ypel3, Zbed3, Zbtb1, Zcchc7, Zcrb1, Zdhhc1, Zdhhc20, Zeb2,
Zfand6, Zfhx3, Zfp287, Zfp365, Zfp36l2, Zfp503, Zfp511, Zfp524, Zfp532, Zfp575, Zfp706, Zfpm1, Zkscan17, ZNF3, ZNF362, ZNF597

Down-regulated or lower (1605):
Aagab, Aak1, Aars1, Abat, Abcd3, Abce1, Abcf1, Abcf2, Abcf3, Abhd10, Abhd2, Abhd4, Ablim1, Acaca, Acad11, Acad9, Acadvl, Acat1, Acly, Aco1, Acot11, Acox1, Acsbg1, Acsl6, Acss1,
Acss2, Acta2, Actb, Actr1a, Actr1b, Adam22, Adam23, Adamts14, Adamts5, Adamts1, Adamtsl1, Adcy1, Add3, Adgrg1, Adgrl1, Adh5, Adm, Adora1, Adrm1, Aen, Afap1l2, Afg3l2, Agap1, Agfg2, Aggf1, Ago2,
Agrn, Agtpbp1, Agtrap, Ahcyl1, Ahcyl2, Ahnak2, Aifm1, Ajuba, Ak5, Akap5, Akap6, Akr1b1, Alas1, Aldh1b1, Aldh1l1, Aldh4a1, Aldh7a1, Aldoa, Aldoc, Alyref, Amotl1, Amotl2, Ampd2, Amt, Anapc2,
Anapc7, Ank2, Ankrd27, Anp32a, Anp32e, Anxa11, Anxa3, Anxa5, Anxa6, Anxa7, Ap2b1, Ap3b2, Apba2, Apbb1, Apex2, Apmap, Apoe, Aqp4, Arel1, Arf3, Arfgap2, Arhgap18, Arhgap26, Arhgap35, Arhgef1,
Arhgef12, Arhgef18, Arhgef26, Arhgef37, Arhgef40, Arhgef7, Arl4c, Armc5, Armc6, Armc9, Armcx3, Arnt2, Arsb, Arsi, Arvcf, Asap2, Asb3, Ascc2, Ash2l, Asl, Aspscr1, Asrgl1, Ass1, Astn1, Atat1,
Atg3, Atg4c, Atg7, Atic, Atp1a1, Atp1b1, Atp1b2, Atp2b4, Atp5f1a, Atp5f1b, Atp6v0a2, Atp6v1b2, Atp6v1e1, Atp7b, Atp9a, Rad54l, Atxn1, Atxn2, Azin1, Babam2, Bace1, Bace2, Bag4, Baz1b, Bcan,
Bcar1, Bcar3, Bcas3, Bckdha, Bco2, Bcr, Bex2, Bex3, Birc2, Birc6, Bmerb1, Bmp6, Boc, Bpnt1, Brd2, Brd8, Brix1, Brox, Btbd1, Bub3, C1ql3, Ca5b, Cables1, Cad, Cadm1,
Cadm4, Cadps, Calcoco1, Cald1, Calu, Camkk2, Camsap1, Cap2, Capn2, Capns1, Caprin1, Carns1, Cask, Caskin1, Caskin2, Casq1, Castor2, Catip, Cavin1, Cavin3, Cbl, Cbr1, Cbx4, Cbx5, Cbx6,
Cc2d1a, Ccar2, Ccdc102a, Ccdc136, Ccdc137, Ccdc157, Ccdc184, Ccdc8, Ccdc80, Ccdc86, Ccdc88c, Ccdc91, Ccdc93, Ccdc9b, Cchcr1, Ccn5, Ccnd1, Ccnd2, Ccs, Cct3, Cct6a, Cct7, Cct8, Cd2bp2, Cd81,
Cdc42bpa, Cdc42ep1, Cdc42ep4, Cdh11, Cdh2, Cdh26, Cdh4, Cdip1, Cdk11b, Cdk5rap2, Cdk6, Cdkl5, Cdkn2b, Cds2, Cdsn, Cdv3, Celf1, Cemip, Cend1, Cep250, Cep41, Cers4, Cfap100, Cfl1, Cflar,
Chadl, Chchd10, Chd3, Chd4, Chd9, Chi3l1, Chmp2a, Chmp5, Chpf, Chpf2, Chrnb1, Chst11, Chst2, Chst7, Ciao3, Ciapin1, Ckap5, Ckb, CKMT1B, Clasp1, Clic4, Clip2, Clpb, Clspn, Clu,
Cluh, Cmtm4, Cndp2, Cnih4, Cnn1, Cnn2, Cnn3, Cnot12, Cntf, Cntnap2, Cobl, Cog4, Col18a1, Col23a1, Col4a1, Col5a2, Copa, Copb2, Cope, Copg1, Copg2, Cops5, Cops6, Coq6, Coro1c,
Coro7, Cpe, Cplx2, Cplx4, Cpped1, Cpsf1, Cpt1c, Crb2, Creb3, Creb3l2, Crkl, Crnkl1, Crtc1, Crygs, Crym, Csmd1, Csnk2a1, Cspg4, Cspg5, Csrnp1, Cstf2, Ctf1, Ctnna1, Ctnna2, Ctnnal1,
Ctnnb1, Ctnnd1, Ctnnd2, Ctps1, Ctr9, Ctsb, Cttnbp2nl, Ctu2, Ctxnd1, Cuedc1, Cul9, Cwc22, Cxcl14, Cxxc1, Cyb5b, Cybrd1, Cyc1, Cyp46a1, D5Ertd579e, D630045J12Rik, Daam2, Dag1, Dapp1, Dars1, Dazap2,
Dbi, Dbndd2, Dbnl, Dcaf7, Dcaf8, Dclk1, Dctd, Dctn1, Ddah1, Ddah2, Ddb1, Ddit4l, Ddr1, Ddr2, Ddx1, Ddx17, Ddx21, Ddx23, Ddx24, Ddx27, Ddx39b, Ddx42, Ddx46, Ddx47, Ddx51,
Ddx54, Ddx56, Dennd2b, Dgcr2, Dgkg, Dglucy, Dhcr24, Dhdh, Dhrs1, Dhx29, Dhx30, Dhx36, Dhx37, Dhx38, Dhx9, Dip2c, Disp2, Dkc1, Dlat, Dlc1, Dlg3, Dlg5, Dlgap5, Dlst, Dmd,
Dnaaf3, Dnaja1, Dnaja2, Dnajb14, Dnajb2, Dnajb5, Dnajb6, Dnajc11, Dnajc5, Dnajc8, Dnajc9, Dnal1, Dnm2, Dnmt1, Dohh, Dok5, Dpp9, Dpy19l3, Dpysl5, Dstn, Dtna, Dtx1, Dus3l, Dusp3, Dvl3,
Dync1h1, Dync1i2, Dync1li2, Dync2i1, Dync2li1, Dysf, Dzank1, Ebna1bp2, Ecd, Echs1, Ecsit, Eeig1, Efcab14, Efhd2, Efnb2, Efr3b, Eftud2, Ehbp1, Ehd3, Eif1ax, Eif2b4, Eif3a, Eif3b, Eif3j1, Eif4a1,
Eif4a3, Eif4e, Eif4g1, Eif4g3, Eif4h, Eif6, Elac2, Elapor2, Elavl1, Elp2, Emc2, Emc8, Eml1, Eml3, Eml4, Enah, Endod1, Epb41l2, Epb41l3, Ephb2, Ephx2, Epn2, Eral1, Erc1, Esf1,
Etf1, Etv5, Ewsr1, Exoc2, Exoc3, Exoc3l4, Exoc4, Exoc7, Exosc10, Extl1, Ezr, Fabp7, Fads1, Fads2, Faf1, Fam124a, Fam168a, Fam216a, Fam43a, Fam50a, Fam53b, Fam98a, Farsa, Farsb, Fasn,
Fbf1, Fbl, Fbxo2, Fbxo21, Fbxw8, Fchsd1, Fermt2, Fez2, Fgd3, Fgf1, Fgfr1, Fgfrl1, fh, Fhod1, Fip1l1, Fkbp4, Flii, Flot1, Flywch1, Fmnl2, Fmod, Fnbp1, Fosl2, Frmd5, Frmd8,
Frmpd3, Fscn1, Fstl1, Fto, Ftsj3, Fubp1, Fubp3, Fus, Fuz, Fxr2, Fxyd1, Fyn, Fzd8, G3bp1, G3bp2, Gabbr1, Galnt16, Galnt17, Galnt18, Ganab, Garem2, Gart, Gas1, Gas6, Gatb,
Gatd3a, Gcdh, Gcsh, Gdap1l1, Rgs16, Gdi1, Gdpd5, Gfap, Gfm1, Gfm2, Gfod2, Gfra1, Ggta1, Ghitm, Gldc, Glg1, Glis3, Glo1, Glod4, Glul, Glyr1, Gmpr, Gmps, Gnal, Gnao1,
Gnaq, Gnb5, Gnl2, Gnl3l, Golga1, Golga2, Golga3, Gorasp1, Gpat3, Gpc2, Gpc4, Gpd2, Gphn, Gpkow, Gpn1, Gpr107, Gprasp3, Gprin2, Gps1, Gramd1b, Gria1, Grid1, Gripap1, Gspt1, Gstk1,
Gtf2b, Gtf2e1, Gtf2f1, Gtf2i, Gtf3c1, Gtse1, H1f2, H6pd, Hadha, Hadhb, Hars1, Hbs1l, Hdac9, Hdgfl2, Hdhd2, Hdlbp, Hectd3, Heg1, Hepacam, Hibadh, Higd1a, Hip1, Hmbox1, Hmgb1, Hmgcs1,
Hnrnpa1, Hnrnpa2b1, Hnrnpa3, Hnrnpc, Hnrnpd, Hnrnpf, Hnrnph2, Hnrnph3, Hnrnpk, Hnrnpl, Hnrnpm, Hnrnpr, Hnrnpu, Hnrnpul2, Homez, Hps5, Hs3st1, Hsd17b4, Hsp90aa1, Hspa4, Hspa8, Hspa9, Hspd1, Hspg2, Hsph1,
Htatsf1, Htra1, Hunk, Iars2, Icam1, Id4, Idh2, Idh3a, Idh3g, Ier3, Ier5, Iffo2, Ift122, Ift140, Ift43, Ift81, Igf1r, Igfbp2, Igfbp3, Igfbp5, Igfbpl1, Ighmbp2, Igip, Igsf8, Igsf9b,
Ik, Ikbkg, Il18rap, Ilf2, Ilk, Immt, Inpp5f, Ipo13, Irag1, Irf2bp1, Irf2bpl, Irgq, Irs2, Itga1, Itga7, Itih5, Itpa, Itpk1, Ivd, Jag1, Jak3, Jph2, Jpt2, Jun, Kank1,
Kank2, Kank4, Kat7, Kazn, Kcna6, Kcnd1, Kcne5, Kcnf1, Kcnip3, Kcnj10, Kcnk1, Kcnk10, Kcnk2, Kcnn3, Kctd10, Kdm1a, Kdm5c, Kdr, Keap1, Khdrbs1, KIAA0408, Kif1a, Kif1b, Mpp1, Kif3a,
Kif5c, Kifbp, Kifc3, Kirrel1, Kirrel3, Klc1, Klc2, Klc4, Klhdc10, Klhdc7a, Klhl21, Kmt2b, Kpna2, Kpna4, Kpna6, Kpnb1, Ksr1, Lama5, Lamc1, Lamc2, Larp1, Larp1b, Larp7, Lasp1, Lats2,
Ldhb, Dld, Letm1, Lgi2, Lhfpl4, Lhx2, Lig1, Lims2, Lix1l, Lmod1, LOC728392, Lonp1, Lonp2, Lpin3, Lpp, Lrch1, Lrpprc, Lrrc42, Lrrc4b, Lrrc59, Lrrc61, Lrrc8c, Lrrfip1, Lrrk1, Lrrn2,
Lrsam1, Lrtm2, Lrwd1, Lsg1, Lss, Ltbp3, Ltv1, Luc7l, Luzp2, Ly75, Lynx1, Lypd1, Lypla2, Lzic, Fez1, M6pr, Madcam1, Maea, Maff, Mafk, Maged1, Maged2, Mageh1, Map1a, Map4k4,
Map7d1, Mapk10, Mapk8ip2, Mapkap1, Mapre1, Marchf4, Mark3, Mars1, Matr3, Mbd1, Mcam, Mcc, Mccc1, Mccc2, Mcm2, Mcm3, Mcm5, Mctp1, Mdh1, Me2, Me3, Med17, Med19, Med27, Megf10,
Meis2, Melk, Mest, Mettl16, Mfn2, Mfsd2a, Mgat5, Mgll, Mgmt, Mib2, Micall1, Micall2, Micu1, Mid1ip1, Midn, Mindy3, Mis12, Misp3, Mkln1, Mlc1, Mlec, Mlf2, Mmp19, Mmut, Mns1,
Morf4l2, Mpdz, Mrm3, Mrpl22, Mrpl39, Mrpl46, Mrps22, Mrps34, Mrps6, Msantd4, Msh2, Msh6, Msi1, Msn, Mta2, Mthfd1, Mthfsd, Mtmr11, Mtr, Mtss1, Mtss2, Mvp, Mxra8, Myef2, Myh8,
Myl6, Myl9, Myo10, Myo1e, Myof, Naaa, Nacc1, Nacc2, Nap1l4, Nat10, Naxd, Nbas, Nbr1, Ncald, Ncam1, Ncan, Ncdn, Nckipsd, Ncoa1, Ncoa4, Nde1, Ndrg1, Ndrg2, Ndrg4, Ndst1,
Ndufa9, Ndufs1, Ndufs3, Ndufs8, Ndufv1, Nebl, Nectin2, Nedd4l, Nek11, Nek6, Nek9, Nes, Nf2, Nfasc, Nfat5, Nfe2l1, Nfkb2, Nfkbia, Nfkbie, Nherf1, Nhlrc2, Niban2, Nid2, Nifk, Nipal3,
Nlgn3, Nmnat2, Nmt1, Noct, Nol6, Nol8, Nolc1, Nono, Nop2, Nop58, Notch3, Nova2, Npas3, Cnp, Npr3, Nr2e1, Sf1, Nrbp1, Nrcam, Nrxn2, Nsd2, Nsfl1c, Nsg1, Nsg2, Nsun2,
Ntn4, Ntng2, Ntrk2, Nuak1, Nuak2, Nucks1, Nucleolin, Nudt21, Nup107, Nup50, Nup85, Nup93, Nup98, Nwd1, Nxn, Nyap1, Oat, Odad3, Odf2, Ogdh, Olfm2, Olig1, Oplah, Osbpl3, Osbpl6,
Oscp1, Otud5, Oxct1, P2ry2, P3h2, Pa2g4, Pacsin2, Paf1, Pafah1b1, Pak1ip1, Pak2, Pak3, Pakap, Palld, Palm3, Papss1, Pard3b, Park7, Parp11, Parp3, Parva, Patj, Pax6, Pbx1, Pbxip1,
pc, Pcbp1, Pcbp3, Pccb, Pcdh1, Pcdh10, Pcdhb15, Pcdhgb4, Pcdhgc3, Pcdhgc5, Pcna, Pcnx3, Pcsk5, Pcsk6, Pcyt1a, Pdcd11, Pde1a, Pde1b, Pde3a, Pdgfb, Pdia4, Pdlim1, Pdlim2, Pdlim4, Pdlim5,
Pdlim7, Pdp1, Pdpn, Pdxk, Pdzd2, Pea15a, Pebp1, Pelo, Pepd, Pes1, Pex19, Pfkfb3, Pfkm, Pfkp, Pgk1, Pgm1, Pgm5, Phb1, Phc3, Phgdh, Phldb1, Phrf1, Picalm, Pick1, Pip4k2b,
Pkm, Pak1, Plaat3, Plagl1, Plcb3, Plcd1, Plcd4, Plcxd1, Plekha7, Plekhb1, Plekhb2, Plekhf1, Plekhg2, Plekhg3, Plin3, Plpbp, Plpp1, Plrg1, Pls3, Plxnb2, Pmpca, Pnma8c, Pnpla6, Pnpla7, Pofut1,
Pold2, Poldip3, Polr1a, Rpa2, Polr1e, Polr3b, Pop4, Pou3f3, Ppa1, Ppid, Ppil1, Ppm1f, Ppm1l, Ppme1, Ppp1r10, Ppp1r12b, Ppp1r21, Ppp1r7, Ppp2ca, Ppp2r1a, Ppp2r5e, Ppp5c, Prc1, Prdm16, Prdx5,
Prelp, Prep, Prepl, Prex1, Prim2, Prkar1a, Prkca, Prkcq, Prkd1, Prmt7, Prnp, Prpf19, Prpf3, Prpf6, Prpf8, Prrc2a, Prrc2b, Cap1, Prune2, Psat1, Psd, Psmb5, Psmb6, Psmc2, Psmc3,
Psmc4, Psmc5, Psmd12, Psmd13, Psmd2, Psmd3, Psmd4, Psme3ip1, Pspc1, Ptbp1, Pter, Ptges2, Ptgfrn, Ptgr2, Ptpn11, Ptpn14, Ptpn21, Ptprf, Ptprj, Ptprs, Ptprt, Ptprz1, Puf60, Pum3, Purb,
Pwp1, Pwp2, Tns1, Pycr2, Qdpr, Qng1, Rab11fip1, Rab22a, Rab31, Rab5c, Rab6b, Rab7, Rabggta, Rad23b, Rangap1, Rap1gap2, Rapgef1, Rapgef3, Rarres2, Rasa3, Rasl11a, Rasl11b, Rbfox2, Rbm10, Rbm19,
Rbm25, Rbm28, Rbm42, Rbm5, Rbsn, Rcan2, Rcan3, Rcbtb2, Reep5, Retsat, Rexo4, Rgl1, Rgp1, Rgs12, Rgs3, Rgs8, Rhobtb2, Rhoj, Ric3, Rin1, Riok1, Riox2, Ripor2, Rlim, Rmc1,
Rmdn3, Rnd1, Rnd3, Rnf123, Rnf4, Rnf40, Rnft2, Rnps1, Rpa1, Rpap3, Rprm, Rps27a, Rptor, Rrp1, Rsu1, Rtl6, Rtn1, Rtn4ip1, Rusc2, Ruvbl2, S100a11, S1pr3, Sae1, Sall2, Samd12,
Samd4, Samd5, Samhd1, Sap18, Saraf, Sars2, Sart1, Sash1, Sbds, Scamp5, Scap, Scg3, Scg5, Scly, Scrib, Scrn1, Scube3, Sdc3, Sdcbp, Sde2, Sdha, Sec22c, Sec23b, Sec24c, Secisbp2,
Sema3b, Sema3f, Sema5b, Sema6a, Sema7a, Septin11, Septin4, Septin8, Septin9, Setd7, Sf3a1, Sf3b3, Sf3b4, Sfrp1, Sfxn3, Sfxn5, Sgpl1, Sh3bgr, Sh3bp4, Sh3bp5l, Sh3pxd2b, Shb, Shisa4, Shisa6, Sipa1l2,
Sipa1l3, Six3, Skic2, Skic8, Skp1, Slain1, Slc12a4, Slc12a8, Slc12a9, Slc16a2, Slc1a2, Slc20a2, Slc22a17, Slc22a23, Slc25a25, Slc25a3, Slc35d1, Slc35f1, Slc38a3, Slc39a11, Slc39a12, Slc39a6, Slc41a2, Slc4a1ap, Slc4a2,
Slc4a3, Slc4a4, Slc66a2, Slc7a1, Slc9a3, Slco1c1, Slit3, Slu7, Smad3, Smarca2, Smarca4, Smarcal1, Smarcb1, Smarcd3, Smc1a, Smc3, Smg5, Smndc1, Smpd3, Smu1, Smurf1, Snap47, Snapc1, Snapc2, Snd1,
Snrnp200, Snrnp70, Snrpd1, Snw1, Snx11, Snx17, Snx19, Snx27, Snx32, Snx33, Socs7, Sorbs1, Sorbs2, Sorbs3, Sorcs2, Sort1, Sox1, Sox7, Sparc, Sparcl1, Speg, Spon1, Spred3, Spring1, Sptan1,
Sqle, Srbd1, Src, Srcap, Add1, Srgap2, Srgap3, Srpk2, Srrt, Srsf1, Srsf3, Ssb, Ssr2, Ssrp1, Ssu72, St6galnac2, St8sia2, Stard5, Stard8, Stat3, Steep1, Stip1, Stmn2, Ston2, Strip1,
Stx1b, Suclg1, Sugp1, Suox, Supt16, Supt5, Supt6, Supt7l, Surf6, Susd6, Svop, Swap70, Sybu, Syde1, Synpo2, Syt11, Sytl2, Tacc1, Tacc3, Taf15, Taf6, Taf9b, Tagln, Tagln2, Tapbpl,
Tardbp, Tars2, Tax1bp1, Tbc1d10a, Tbc1d5, Tbc1d9, Tbcb, Tbcd, Tbl3, Tceal3, Tceal5, Tcf25, Tchh, Tdrd7, Tead1, Tfcp2l1, Tfeb, Tfg, Tfip11, Tfpt, Tgfb2, Tgfbrap1, Thbs1, Thbs3, Thnsl1,
Thoc1, Thoc5, Thrap3, Thsd1, Thsd4, Thumpd3, Thyn1, Timp3, Tjp1, Tjp2, Tkt, Tle3, Tln1, Tln2, Tlr3, Tmbim6, Tmem127, Tmem201, Tmem245, Tmem37, Tmem59l, Tmem94, Tmod2, Tnc, Tnfaip1,
Tnik, Tnip1, Tnpo2, Tnrc18, Tnrc6b, Tns3, Tom1, Tom1l2, Tomm40, Top2a, Top2b, Top3b, Tor4a, Tpd52l2, Tpi1, Tpm1, Tpm2, Tpx2, Trabd2b, Tram2, Trappc9, Tril, Trim25, Trim3, Trim32,
Trim35, Trim44, Trim56, Trim9, Triobp, Trip6, Trmt2a, Trmt6, Tro, Trp53, Trp53inp2, Trpc4ap, Tsen34, Tsnax, Tspan9, Tspyl4, Tssc4, Ttbk2, Ttll12, Ttyh1, Tuba1a, Tuba1b, Tubb2a, Tubb4b, Tubb6,
Tufm, Tulp3, Tut1, Tvp23a, Twf1, Txnrd3, U2af2, U2surp, Uaca, Uba1, Ube2n, Ube3b, Ube4a, Ubl7, Ublcp1, Ubqln1, Ubtf, Ubxn4, Uckl1, Uhmk1, Uhrf1, Ulk3, Umodl1, Unc79, Upf1,
Uqcrc1, Uqcrc2, Urod, Uso1, Usp10, Usp19, Usp39, Usp4, Usp5, Usp54, Utp6, Vamp2, Vangl2, Vapb, Vcam1, Vcl, Vcp, Vdac1, Vim, Vps16, Vps18, Vps28, Vps35l, Vps37a, Vps39,
Vps4a, Vps51, Vps52, Vstm2a, Vti1a, Vwa1, Vwa3b, Vwa8, Wars1, Wdr1, Wdr35, Wdr46, Wdr48, Wdr6, Wipi2, Wnk1, Wnt7a, Wscd1, Wscd2, Wwc1, Xab2, Xpnpep1, Xpo5, Xrcc6, Xylt1,
Yap1, Yars1, Yif1b, Ylpm1, Ywhab, Ywhae, Ywhag, Ywhaz, Zbtb20, Zbtb4, Zbtb8b, Zc3h13, Zc3h18, Zc3h7b, Zcchc18, Zfp207, Zfp326, Zfp423, Zfp428, Zfp513, Zfp703, Zfp704, Zhx3, Zmat3, Zmym3,
Znfx1, Zswim8, Zwint, Zyx
